BRD-K17896185_-666_HEPG2_6.0_h_10.0_um
Homo sapiens, Harmonizome dataset LINCS L1000 CMAP Signatures of Differentially Expressed Genes for Small Molecules

Set type: small molecule perturbation
Association: gene-small molecule associations by differential expression of gene following small molecule perturbation
Measurement: gene expression by L1000 assay

Increased expression (46):
- DHCR24 (24-dehydrocholesterol reductase)
- RRAGC (Ras related GTP binding C)
- CHGB (chromogranin B)
- ZNF91 (zinc finger protein 91)
- FADS1 (fatty acid desaturase 1)
- GRB10 (growth factor receptor bound protein 10)
- LGALS8 (galectin 8)
- ZNF586 (zinc finger protein 586)
- LDLR (low density lipoprotein receptor)
- CCNG2 (cyclin G2)
- ELOVL6 (ELOVL fatty acid elongase 6)
- CYP51A1 (cytochrome P450 family 51 subfamily A member 1)
- HMGCR (3-hydroxy-3-methylglutaryl-CoA reductase)
- SCGB1D2 (secretoglobin family 1D member 2)
- SCD (stearoyl-CoA desaturase)
- CAST (calpastatin)
- EFNA1 (ephrin A1)
- DHCR7 (7-dehydrocholesterol reductase)
- ACSL3 (acyl-CoA synthetase long chain family member 3)
- IDI1 (isopentenyl-diphosphate delta isomerase 1)
- NDRG1 (N-myc downstream regulated 1)
- KDM5A (lysine demethylase 5A)
- DDIT4 (DNA damage inducible transcript 4)
- LSS (lanosterol synthase)
- VEGFA (vascular endothelial growth factor A)
- CDKN1A (cyclin dependent kinase inhibitor 1A)
- MSMO1 (methylsterol monooxygenase 1)
- HMGCS1 (3-hydroxy-3-methylglutaryl-CoA synthase 1)
- NPTX2 (neuronal pentraxin 2)
- RAB13 (RAB13, member RAS oncogene family)
- FDPS (farnesyl diphosphate synthase)
- NPC1 (NPC intracellular cholesterol transporter 1)
- ACLY (ATP citrate lyase)
- EBP (EBP cholestenol delta-isomerase)
- SUB1 (SUB1 regulator of transcription)
- TRIB3 (tribbles pseudokinase 3)
- ACAT2 (acetyl-CoA acetyltransferase 2)
- PERP (p53 apoptosis effector related to PMP22)
- SQLE (squalene epoxidase)
- BNIP3L (BCL2 interacting protein 3 like)
- LPIN1 (lipin 1)
- FDFT1 (farnesyl-diphosphate farnesyltransferase 1)
- HOPX (HOP homeobox)
- SFRP4 (secreted frizzled related protein 4)
- SC5D (sterol-C5-desaturase)
- NEFH (neurofilament heavy chain)

Decreased expression (19):
1060P11.3 ALDH5A1 BCHE CTSC CTSH DUSP22 EFEMP1 EIF5A GGH HERC5 IGL IL1R2 KCNJ16 PHLDA1 PXMP2 SAMSN1 THAP11 TSPAN7 UGCG
